Organism: Homo sapiens
Source: Enrichr library L1000 Kinase and GPCR Perturbations
Set type: genes differentially expressed after knockdown, knockout, mutation or overexpression of the named gene
Resource: https://clue.io/

Up-regulated or higher (300):
ABHD18, ACKR3, ADAM18, ADAT1, ADGRV1, ADRA1A, AFF2, AKIP1, ALPK1, ANXA2P3, ARHGEF16, ARHGEF6, ARHGEF9, ASPHD1, ATM, ATP4B, ATP6V1C1, B3GALT1, BAGE, BAIAP3, BAZ2A, BLVRB, BRD7P3, BRSK2, BTRC,
C3orf36, C8orf44, CA5B, CACFD1, CADM3, CAMK1G, CARD9, CBFA2T3, CBLIF, CBX6, CCL1, CCL13, CCNA1, CCZ1B, CD1C, CDC14A, CDC50A, CDK7, CEP164, CEP57, CEP97, CFAP43, CFAP45, CHAT, CHMP5,
CHORDC1, CHRNG, CLCA3P, CLOCK, CLPS, COL8A1, COQ8B, CORT, CSHL1, CSNK1G3, CTRB2, CYP11A1, CYP2B6, CYRIB, DAB1, DCSTAMP, DDIT4, DDR1-DT, DENND6B, DHX15, DIDO1, DLL3, DMC1, DMWD, EDA,
EEF1AKMT2, EFR3B, EIF2S3, ELL, ESR1, EYA4, FAABTP, FBXW10B, FCF1, FCGR2C, FCRL2, FGD2, FKBPL, FSCN3, FSTL4, G6PC2, GABRA3, GAD2, GALT, GAREM1, GFOD1, GJA8, GNRHR, GPR63, GRAMD1B,
GSC2, GUCA1A, H2AC13, H2AC15, H2AP, H3C6, HAND1, HECW1, HNRNPA3P1, HPX, HSPB7, HTR3B, HYMAI, IFNA21, IFT57, IL11RA, IL12A, IL18BP, IL1A, IL1B, INE1, INO80B, INS, ITGAX, KALRN,
KCNC3, KCNE2, KCNH6, KCNJ5, KCNQ1, KDM8, KIAA0753, KIAA1614, KIF17, KIR3DS1, KLHL35, KLRF1, KRT7, L3MBTL1, LARP7, LAS1L, LCOR, LINC00260, LOC100287387, LOC100505960, LOC257152, LRIT1, LRRC19, LY6G6D, MACF1,
MAGIX, MAGOH2P, MAK, MAML3, MAP2K5, MAP3K20, MAP3K8, MAPK8IP1, MASP1, MBD1, MED22, MEF2D, MFSD11, MGC2752, MICOS10P1, MORC2, MRPL24, MST1L, MTCL2, MTRF1L, MVP, MYO7A, NAIP, NANOG, NAP1L1,
NAT8, NCOA3, NECAB2, NEMF, NPAS2, NR2E3, NR5A1, NUCB2, OPN1SW, OR2B6, OXT, PARVB, PCDH11Y, PCDHGA1, PCDHGA8, PCDHGB5, PCDHGC3, PDC, PDE12, PDE1C, PDE6H, PDHA1, PDHX, PDXDC1, PHKA2,
PIAS2, PIK3R3, PKD2L1, POU4F3, PPFIA2, PRICKLE3, PRMT7, PROZ, PSG11, PTENP1, PTGS2, RAB11FIP5, RAB40A, RASL10A, RB1CC1, RBP4, REG1CP, RFX1, RFX5, RGL2, RGP1, RGS11, RPAIN, RPE65, RPGR,
RPL35A, RTN4, RTP4, SCARB1, SCO2, SETDB1, SFI1, SIRT3, SIRT6, SLAMF1, SLC10A1, SLC4A10, SLC5A5, SLC6A7, SMC3, SNCB, SNRPN, SNX16, SNX2, SOCS7, SPATA31F2P, SPP2, SPR, SPTBN5, SRSF8,
ST8SIA5, SYN1, SYNGR1, SYT13, TAF1, TAS2R8, TBX5, TFPT, THNSL2, TIMM17A, TNN, TRIM3, TRIM45, TRMT11, TRPC5, TSC2, TTI1, TTPAL, TUBA3D, TUT4, UBA7, URI1, VAMP2, VDAC1, VDR,
VEZT, VIP, VPS53, YTHDF3, YWHAB, ZBTB33, ZFP36, ZMYM1, ZNF154, ZNF221, ZNF223, ZNF224, ZNF274, ZNF331, ZNF337, ZNF500, ZNF549, ZNF674, ZNF682, ZNF692, ZNF696, ZNF710, ZNF768, ZNF79, ZP2

Down-regulated or lower (300):
HMGCR, ADRB2, TEDC2, S1PR2, NAGK, ANAPC1, DIO1, BIRC5, NAP1L4, GNAS, MPST, PTCD1, MYH3, TMEM242, HOMER1, DDT, CSTF1, MORC4, C22orf31, IRGC, PTPN21, FANCC, RPA2, CENPI, TENT5C,
RBBP9, GPATCH8, RUFY1, CEMIP2, MINAR1, EGLN2, TIMELESS, PROP1, KIAA1661, CALCR, TMEM115, ZMYM2, VN1R1, TRPC3, CR1, LOC440434, BLCAP, PNPLA3, CD69, FOXE3, COX10, TYRO3, TM9SF1, TRAPPC9, MBOAT7,
TSPAN2, NKX2-8, GIP, AGK, ESD, LMX1B, CRBN, ZER1, PARM1, KIF25, ITGAV, ZSCAN2, GLB1L2, P4HTM, MKRN7P, PSMC3IP, CRYBB3, DKK4, RPL37A, PLEKHA1, LGR4, MOCS3, CCDC33, CYP2A13, ENOX1,
CYP2A7P1, ESRRB, STK24, ORC5, AGO1, TEX41, KANSL3, PDX1, NUDT7, RPL21, ACHE, HTR1D, KDM3B, STMN2, CLN8, IL3RA, SLC33A1, WASHC4, CDH20, WDR62, UBOX5, KDM4D, GINS3, POMT1, SZRD1,
SGMS1, HOXD13, TMEM209, MALT1, FAM120C, COX5A, BTN2A2, GSN-AS1, KIR3DX1, RPH3A, RWDD2A, AKAP1, MYEF2, CTDSPL, LOC80054, PLA2G3, PMP22, TLE1, HJURP, BCORL1, ANXA2, CYP24A1, MAP3K9, SEC14L4, KRT33B,
FUT5, RFX3, PDK1, E2F1, ATP6V0A2, KIF20B, CDC25C, ASIP, MBP, HEATR1, DERL2, STAG3L4, RUNX2, ZNF200, PBOV1, WAS, MFAP3, GRIN2D, RBMXL2, USP22, SLC5A6, DHRS12, UBE2D1, CNOT4, OPRM1,
WDR77, CDKAL1, SAR1B, TRPV1, LPAL2, ZFPL1, KCNIP1, PCYT1A, WDCP, SENP2, ITGAE, SDAD1, SMPD1, ABCA1, CDK6, SNTB2, TOP3A, VPS33B, NCLN, NMT2, PDYN, CADPS, IL4, SEMA6B, VPS11,
TMEM127, CRTAM, TMPRSS3, TYMS, IL13, TTC38, MKRN2, RPL14, GEMIN2, CCDC85B, NFKBIA, ARMH3, UTP14C, CDK5R1, VPS9D1, LOC100506571, HTR1A, JAK2, PLCG1, GLP1R, TBC1D1, DPEP3, NUDT1, GTF2IRD1, HS2ST1,
TJP1, MROH9, SLC37A4, HARS1, ZNF426, NUP107, ZNF410, TEX13A, SPACA1, ZBTB14, RPS6KA3, BCOR, THAP11, HECTD4, SNAP91, UBE2D4, MMP25, NOL9, CACNG1, MKLN1, AHCTF1, NAGLU, SLC35C1, ERCC8, PSMC2,
SLC25A40, TMEM50A, CCDC71, NPHP4, HOXA1, DR1, EIF5A2, OR3A2, KRT81, ETV5, ST3GAL2, WTAP, DAPK2, TCF3, SMAD9, ICMT, FBXO22, ICOS, SIRPB1, FGF23, REEP2, HMGB1, TRIM28, TRIM33, CDK4,
NYX, YIPF1, HDGFL3, CLDN5, IL9, WDR70, TMEM214, TREX1, HPSE2, RRM1, PALB2, RIN1, CHAF1B, ERAP2, MARCHF2, PADI4, PTGER4, CSTF2, GTF3C2, DLK2, CHMP1A, ELAC1, SLC67A2, RASGRP2, TUBA8,
LRRC75B, SRRD, RECQL4, PAK2, MAFK, CCDC9, DKKL1, PARL, CACNA2D1, RNF6, PDLIM4, DDX19A, ZFR2, AKIRIN2-AS1, LOC400084, DOCK4, PCNA, MTARC1, LOC440792, MSH6, SLC6A2, ERAL1, ABAT, ARFRP1, PCDHA3

Gene list: FZD7 knockdown 96h MCF7
